Organism: Homo sapiens
Source: Enrichr library LINCS L1000 Chem Pert
Set type: genes differentially expressed after treatment with a drug or compound
Resource: https://clue.io/

Up-regulated or higher (118):
TCP11L1, LOC145678, FOSL2, ZNF512B, SPICE1, MZF1, PGGT1B, WNT7A, LHCGR, CRTAP, MAGI1, ALG12, ITGB3, JAG2, TAPBPL, IGFBP1, CDC45, CAPN10, ALPK1, TGM2, CRISP1, CHMP4A, TM4SF1, ETV2, MSX1,
KDM3A, C5, ELP4, CLEC4A, HIGD1B, HUNK, GYG2, IL16, DICER1, CAPG, RASA1, DERA, MEIS3P1, C1orf54, IDH3A, KCND3, MTMR7, MLEC, KLHL9, DIMT1, ZSCAN5A, ODAD2, ZWINT, WSB2, XK,
COPS7B, COL4A3, PPFIBP2, ADRA1A, FBXO24, PARD3, NCR3, MT1G, NPRL3, FRS2, GZMH, CD163, TAOK2, RAD50, ZXDB, DNMT3L, ZNF768, BIN3-IT1, NRXN2, KERA, PBX1, SIGLEC8, APOE, MAP2K2, CDH3,
MAP7D1, HUS1, CLIP1, CEP76, GFI1, KIAA0509, TUBB6, LEPR, IFT122, PMEPA1, LSM14A, PPIA, CEP104, NT5C, GAPDH, ZXDC, ENDOU, ABI2, NPHP4, ZSWIM1, SLC29A1, AKR1C2, ESR1, ABCA5, KAZN,
RELB, TCF20, ABCA6, MRM1, ZWILCH, NBR1, HIGD2A, BBIP1, SHTN1, ANK2, NFIB, ATP6V0A1, TGFB2, SOS2, PKLR, MARS1, SYNRG, TLCD3A

Down-regulated or lower (57):
NOC2L, ABLIM1, GINS1, ABCC6, CETP, DTNB, FKBP4, EPHA3, GIP, SH3BP5, CCNF, ENPP2, CACNA1I, CISD1, ERLIN1, ATP2C1, ABCC8, POP4, ADM, ASMT, HEATR1, STK25, ELOVL1, CUL9, ARHGAP25,
CLDN7, CMKLR1, BAHCC1, IGFBP3, METTL4, B3GALT1, HLA-DMA, KCND3, GABRR2, AP3D1, BLK, AP1M2, GATA3, BCAT1, RPAP1, SGF29, GPAA1, MAPKAPK2, TSPAN3, ELSPBP1, CELF2, COPB2, CENPS, BBIP1, NRAS,
RFX5, RECK, AMIGO2, ATXN7L1, BCR, TRPV6, ADCY2

Gene list: CPC006 HCC15 6H-tg101348-11.1
